Carbon Tetrachloride-400 mg/kg in Corn Oil-Rat-Kidney-0.25d
Rattus norvegicus, Enrichr library DrugMatrix

Set type: genes differentially expressed in rat or human cells and tissues after a compound
Resource: https://ntp.niehs.nih.gov/drugmatrix/

Up-regulated or higher (350):
Abcb10, Acaa1b, Acaa2, Acadm, Acsl4, Acsm2, Adi1, Adora3, Aif1, Akr1b1, Aldh3a2, Anxa1, Arpc1a, Atp5mc3, Atp5pb, Atp5po, Atp6ap2, Atp6v0b, Atp6v1c1, Atp6v1h, Babam2, Banf1, Bbs2, Bcap31, Bcas2,
Bckdhb, Bdh2, Bkgd, Bola3, Btf3, Btg2, Bud31, C18h18orf32, C1h11orf58, C1h11orf98, C1h9orf85, C1qc, C5h1orf210, Capn15, Cbr4, Ccl6, Ccs, Cd1d1, Cd302, Cdc42, Cdk1, Cdo1, Cebpd, Cela1, Chchd4,
Chmp5, Churc1, Ciao2a, Cib1, Clk4, Cltrn, Cmc1, Coa4, Commd6, Comt, Cops4, Cops9, Cox14, Cox7a2l, Cox7b, Crym, Cstb, Ctla2a, Ctsh, Ctss, Cyb5a, Cyp4b1, Dcn, Ddc, Ddit4l,
Decr1, Defb1, Depp1, Dpp7, Dpys, Dram2, Dusp11, Echdc1, Eef1b2, Ehhadh, Eif3g, Eif3h, Eln, Emb, Emc2, Emc3, Emcn, Epcam, Ephx2, Erlin1, Faap24, Fam107b, Farsb, Fbl, Fbxo9,
Fgf9, Fgl2, Fh, Fhl2, Fmc1, Folr1, Fos, Fundc1, Fxyd2, G0s2, G6pc1, Gadd45a, Gadd45gip1, Galnt11, Gda, Gem, Gemin6, Glod5, Glyatl2, Gnmt, Gpx8, Grpel1, Gsta3, Guk1, H1f0,
Hao2, Higd2a, Hikeshi, Hmgn3, Hoga1, Hopx, Hprt1, Hrg, Hsbp1, Hspe1, Iah1, Ibsp, Idh3g, Igfbp3, Immt, Inhbe, Inmt, Irf1, Jagn1, Jun, Junb, Kcna2, Kgd4, Khk, Kifc1,
Pnp, Kmt2b, Krt7, Lage3, Lamp1, Lamtor2, Ldha, Ldhal1, Lmcd1, LOC103690178, LOC120101643, LOC494529, Ltap1, Lyz2, Mat2b, Mcee, Mcrip2, Mgat3, Mpc1, Mrpl11, Mrpl17, Mrpl18, Mrpl28, Mrpl41, Mrpl42,
Mrpl43, Mrpl53, Mrps14, Mrps16, Mrps23, Mrps24, Mrps31, Mrps33, Mrps35, Mrps5, Mrps7, Msrb1, Mtch2, Mterf4, Ndufa10l1, Ndufa5, Ndufb11, Ndufb5, Ndufb8, Ndufv2, Nedd8, Nfe2l2, Nipsnap1, Nit2, Nlgn2,
Npc2, Npm1, Nptxr, Nsa2, Nubp1, Nudt7, Numa1, Nupr1, Odc1, Pabir1, Papss1, Pbld1, Pdcd6ip, Pecr, Perp, Pfdn1, Pfdn5, Pgap6, Phpt1, Pklr, Plac8, Plpbp, Pnpla2, Pnrc1, Pnrc2,
Polg2, Polr2f, Polr2g, Ppa1, Ppp1ca, Prdx2, Prodh2, Prpsap2, Psma4, Psma5, Psma6, Psmb3, Psmb7, Psmd12, Psmd3, Psmd6, Psph, Pxmp4, Rab11a, Rab17, Rab5if, Ran, Rangrf, Rarres2, Rbis,
RGD1561181, Rgs2, Rhoc, Rida, Rnaset2, Rnf7, Rpl10a, Rpl12, Rpl21, Rpl32, Rpl39, Rpp14, Rps10, Rps11, Rps15, Rps17, Rps19, Rps20, Rps6, RT1-Da, Rtl8a, S100a1, S100a4, Sap130, Sar1b,
Sc5d, Sccpdh, Scn4a, Scnm1, Scoc, Scp2, Sctr, Sdf2l1, Sec11a, Selenof, Selenop, Sertad1, Slc25a25, Slc25a33, Slc31a2, Slc37a4, Slco2b1, Smad5, Snrpel1, Snw1, Ssna1, St3gal6, Stmp1, Sub1, Suclg1,
Tacr1, Taf11, Taf13, Tagln, Taldo1, Tarbp2, Tars1, Tbca, Tbce, Tefm, Tfam, Tff3, Thap4, Timm10, Timm13, Timm17a, Timm21, Timm8a1, Tmem126a, Tmem14c, Tmem205, Tmem252, Tmem256, Tmem50a, Tmem50b,
Tmlhe, Tmt1a, Trir, Tsc22d1, Ttc1, Tuba1b, Txn1, Txndc12, Txnip, Tyrobp, Ube2b, Ube2v2, Upb1, Uqcc2, Use1, Uxt, Vamp5, Vmp1, Vps29, Washc3, Yipf1, Yrdc, Zfc3h1, Zfp36, Zfp746

Down-regulated or lower (250):
Aadat, Abca2, Abhd14b, Acadl, Acox1, Acss2, Acta2, Acy1, Acyp1, Ak3, Akr1a1, Akr7a3, Aldh6a1, Alg5, Anapc5, Ankrd13c, Anp32e, Anpep, Ap2m1, Apcs, Arl2bp, Arl8b, Atp1b1, Atp5f1a, Atp5f1c,
Atp5mc2, Atp6v1a, Atrnl1, Bri3, C10h5orf15, C17h6orf62-ps1, C1qbp, Calb1, Calm3, Calml4, Canx, Cbs, Ccdc47, Cdipt, Cdv3l1, Cfl1, Chd1l, Chpt1, Cisd3, Clpx, Clta, Cltc, Cmss1, Cndp1, Coa5,
Cox18, Cox5a, Cpq, Cpt1a, Crtap, Cryab, Cs, Ctbp1, Ctdsp1, Cuta, Cxcl12, Cxxc5, Cycs, Cyp2e1, Dao, Ddx6, Diaph1, Dpp4, Dstn, Dusp7, Eef2, Egf, Egln1, Eif4g2, Emc10,
Enpep, Etf1, Ethe1, Etnk1, Ezr, Fads1, Fahd2a, Fam120a, Fbln5, Fbp1, Fmo1, Fmo3, Fn3k, Fth1, Furin, Gabarap, Gamt, Gatm, Gc, Gclc, Gclm, Gdi2, Ggh, Glb1, Glul,
Gpm6a, Gpx3, Gstt3, Gucy1b2, Haao, Hadh, Hdac6, Hmga2, Hmgn1, Hnrnpm, Hsd11b2, Hspa5, Id2, Igfbp5, Irak1, Itgb1, Itm2c, Ivns1abp, Kank1, Kiaa1191, LOC100125365, LOC302085, Lrp2, Lypla1, Lypla2,
Mbtps1, Mdh1, Mgat4b, Micos10, Mif, Mpp1, Mrfap1, Mrpl15, Mrps18a, Mxd4, Myh9, Ndel1, Ndfip1, Ndufa3, Nedd4, Nherf1, Ninj1, Nisch, Nme2, Nomo1, Notch2, Nrep, Nudt4, Oplah, Osgin1,
Pacc1, Pacsin2, Pah, Palm2akap2, Pcbp1, Pck1, Pdia3, Pex1, Pgam1, Plbd2, Plekhb2, Pmpca, Polr2c, Ppp2ca, Ppp2cb, Prelid1, Psat1, Psmd2, PTHR1, Ptpa, Ptpn11, Pts, Pttg1ip, Pyroxd2, Rab11fip5,
Rab29, Rab2b, Rbbp7, Rbpms2, Rfk, RGD1564906, Rnasek, Rnf10, Rpl23, Rpl29, Rps8, Rreb1, Sdcbp, Sdhb, Serp1, Sft2d2, Sgta, Slc19a1, Slc22a12, Slc22a18, Slc22a2, Slc25a10, Slc25a30, Slc25a4, Slc38a2,
Slc38a3, Slc7a12, Slco1a8, Snn, Snrpb, Snx3, Sod1, Sod2, Sostdc1, Spp2, Sptbn1, Srsf5, Stard7, Stmn1, Sult1c2a, Sumo3, Sypl1, Tagln2, Tgm2, Tgoln2, Tm9sf2, Tmem150a, Tmem183a, Tmem51, Tns1,
Tpcn1, Tpt1, Trim28, Tsen34, Tspan3, Uap1l1, Ubl3, Ugdh, Umod, Uqcrc2, Uqcrh, Vdac2, Vegfa, Wbp1l, Wbp2, Wdr83os, Wsb2, Xylb, Ybx1, Ybx3, Ywhag, Ywhah, Zc3h15-ps3, Zfp541, Zwint
